Gene list: GSE114013,GSE114014 0 V 3 ITRACONAZOLE HUMAN
Species: Homo sapiens
Database: Enrichr library RummaGEO DrugPerturbations 2025
Study: GSE114013, GSE114014
Set type: genes differentially expressed after treatment with a drug or compound
Resource: https://rummageo.com/

Up-regulated or higher (1139):
AAK1, ABCC4, ABCC5, ABCG2, ABI2, ABLIM2, ABRACL, ABTB1, ACADVL, ACHE, ACSL1, ACSL3, ACSL4, ADA, ADCY7, ADCY9, ADH5, AGBL5, AGFG1, AHNAK, AHR, AIF1L, AK4, AKAP8L, AKR1C3,
AKT1, ALDH1L2, ALDH3A1, ALDH3A2, ALDOC, ALOX5, ALS2, ANAPC10, ANG, ANKMY2, ANKRD27, ANKRD42, ANKS1A, ANO10, ANO8, ANXA6, AP2M1, APAF1, APLP2, APMAP, APOBEC3C, APP, ARCN1, AREG, ARFGAP1,
ARFGAP3, ARFGEF3, ARHGAP19, ARHGAP24, ARHGAP29, ARHGAP33, ARHGAP44, ARHGEF28, ARHGEF3, ARL2, ARL6IP5, ARMC10, ARPC1A, ARVCF, ASAH1, ASAP2, ASMTL, ATG16L1, ATOSB, ATP11B, ATP5MG, ATP6V1C1, ATP6V1E1, ATXN7L3, AVL9,
AZIN2, B4GALT4, B4GALT6, BAG2, BAHCC1, BAK1, BATF, BAZ2A, BBX, BCAM, BCL2L11, BCL2L14, BHLHA15, BHLHE41, BID, BIRC2, BIRC3, BLTP1, BLTP3A, BNIP3L, BNIP5, BOK, BRAF, BRIX1, BRPF3,
BTN2A1, C12orf75, C1orf115, C1orf21, C22orf23, C3orf52, CA2, CAB39, CACNG4, CADM4, CALU, CAMK2D, CAMTA1, CAPN5, CAPRIN1, CAPRIN2, CAPZA2, CARS1, CASP4, CAV2, CBARP, CBL, CBR1, CBX6, CCAR2,
CCDC106, CCDC28A, CCN6, CCNC, CCNG1, CCNO, CCSER1, CCT4, CCT8, CD164, CD200R1, CD55, CD59, CD68, CD81, CD99, CDC25B, CDC27, CDK18, CDK8, CELF1, CENPV, CEP85L, CERCAM, CFAP36,
CFL2, CGNL1, CHD3, CHMP1B, CHMP5, CHMP7, CHORDC1, CKAP5, CKB, CLDN12, CLDND1, CLINT1, CLIP2, CLN8, CLNS1A, CMAS, CMBL, CMTM7, CNOT12, COG3, COG5, COMMD6, COPB1, COPB2, COPG1,
COPG2, COPS4, CORO1C, COX17, COX7A2, CPAP, CREBRF, CRTAP, CRTC3, CRY2, CSE1L, CSNK1E, CSNK1G3, CTNND1, CTSB, CTSH, CTXN1, CXADR, CXCL16, CXorf38, CYB5A, CYBRD1, CYP2S1, CYTH3, DAPK1,
DBN1, DCAF10, DCAF13, DCP1A, DCP2, DCTN6, DCUN1D1, DCUN1D5, DDAH2, DDB1, DDHD2, DDR1, DDX10, DDX24, DDX56, DENND2B, DENND4C, DENND5A, DENND5B, DGKE, DGKH, DHPS, DHRS7, DHX16, DHX33,
DIS3, DMAC2, DMKN, DMTF1, DNAJB2, DNAJB4, DNAJC21, DNASE1L1, DNASE2, DNM1, DOCK9, DOK7, DOP1B, DPF2, DPY19L1, DPYSL2, DSC3, DSG2, DSPP, DTNA, DTX1, DVL1, DYNC1I2, E2F3, E2F5,
EBF4, EBPL, EEF1AKMT3, EEF1G, EFNA2, EFNB3, EGFL7, EIF2A, EIF2AK1, EIF2S3, EIF3D, EIF3F, EIF4EBP3, EIF5, EIF5A2, EIF5AL1, ELFN2, ELOVL7, ELP2, EML2, EMP1, EMP3, ENAH, ENG, ENO2,
ENTPD2, EPAS1, EPCAM, EPHA1, EPHB4, EPHX1, EPN2, EREG, ERO1A, ESCO1, ESYT2, ETNK1, ETV5, EVA1A, EXOC4, EYA3, FAM110A, FAM114A1, FAM131A, FAM13B, FAM171A2, FAM171B, FAM20C, FAM220A, FAM89A,
FAM8A1, FBXO25, FBXO32, FBXO41, FBXO6, FCHO2, FHIP1A, FHIP1B, FKBP2, FLOT1, FMNL2, FN3K, FNBP4, FNIP1, FNTA, FOXC1, FOXJ1, FRMD4B, FSTL5, FUT3, FXR1, FXR2, FXYD5, GABARAP, GAN,
GATAD1, GCAT, GGT7, GID4, GIMAP2, GLO1, GM2A, GMEB2, GMNN, GNAI1, GOLGA2, GOLGA4, GOLGA6L9, GOLGA8B, GOLPH3, GOLPH3L, GORASP2, GOSR2, GPAT4, GPATCH8, GPC1, GPC4, GPCPD1, GPN1, GPR137B,
GPR75-ASB3, GPSM1, GPX8, GRB10, GRB14, GRHL1, GRINA, GRN, GRSF1, GSTP1, GTF2E2, GTF3A, GTPBP1, GULP1, GYG1, HABP4, HBP1, HDAC5, HDAC7, HDLBP, HELZ2, HERC4, HIBADH, HINFP, HIPK3,
HIVEP2, HLA-A, HLA-DQB2, HLA-E, HMG20B, HMGCR, HOOK3, HPS3, HPX, HSD17B4, HSD17B7, HSPA4, HTATIP2, IDH3B, IDI1, IFI27, IFITM1, IFITM3, IFNGR1, IFNGR2, IGF2BP2, IGHMBP2, IKZF2, IL15RA, IL1RAP,
IL32, IL6ST, IMPA1, IMPG1, INCENP, INPPL1, INTS4, INTS6, INTS8, IPO5, IQSEC2, IRF2, IRF9, IRS1, ISG20, ISOC1, ISYNA1, ITM2B, ITM2C, ITPKC, ITSN1, ITSN2, JADE3, JMY, JPH1,
JPT1, KATNA1, KBTBD11, KCNK6, KCNS3, KCTD1, KCTD7, KCTD9, KDELR2, KDELR3, KDM1A, KDM1B, KDM2A, KDM5B, KDM6B, KIAA0930, KIAA1549L, KIAA1671, KIF2A, KIFC3, KIRREL2, KITLG, KLC1, KLF15, KLF7,
KLF9, KLHL21, KLHL24, KLK8, KMT2A, KMT5B, KMT5C, KPNA1, KPNA4, KRT20, KSR1, LACTB, LAMA5, LAMB1, LAPTM4B, LDAF1, LDHA, LEF1, LEPROTL1, LETMD1, LGALSL, LGR4, LHFPL2, LIF, LIMA1,
LIMK1, LIPG, LMAN1, LMBR1L, LMO7, LONRF1, LPAR1, LRCH1, LRP12, LRPPRC, LRRFIP2, LSG1, LSM11, LSM14B, LSM2, LSM3, LTN1, LXN, LYN, LYPLA1, LYSMD2, LYZ, LZTS3, M1AP, MACROD1,
MANBAL, MAP2K4, MAP3K1, MAP3K20, MAP3K7, MAP4, MAP4K4, MAPK8IP1, MAPK8IP3, MAPRE2, MARCHF2, MARCHF6, MARCHF7, MARCKSL1, MARK1, MBNL1, MCFD2, MCUR1, MDH2, MED14, MERTK, METAP1, MFGE8, MGAT4A, MGLL,
MGST1, MIA3, MIB1, MICAL2, MID2, MIER3, MLF2, MLPH, MMAB, MMP25, MMP28, MNT, MOB3B, MOK, MORC3, MOSPD3, MRGBP, MRPL49, MRPS30, MRPS31, MRPS5, MTARC2, MTCH1, MTG2, MTIF3,
MTMR12, MTMR2, MTRR, MTSS2, MUC2, MVD, MX1, MXI1, MXRA7, MYH10, MYO6, MYO7B, MYOF, MYRF, N4BP2L1, NAA15, NAA50, NAA80, NAB1, NAMPT, NANP, NAPB, NATD1, NBAS, NCBP2,
NCK1, NCOA1, NCOA3, NCR3LG1, NCS1, NDEL1, NDFIP2, NDRG3, NDUFA7, NDUFAF7, NECTIN2, NECTIN3, NEDD4L, NEURL3, NF1, NFIA, NFIB, NFKB2, NFRKB, NFYA, NHERF2, NHSL3, NID1, NIN, NIPA1,
NIPSNAP1, NMD3, NMT1, NMU, NNT, NOAZFP, NOTCH3, NPAS2, NPR2, NQO1, NQO2, NR1D2, NR2E1, NR2F1, NR3C2, NRAS, NRBP2, NRN1, NSD3, NT5C3A, NTAQ1, NUB1, NUCB2, NUFIP1, NUMBL,
NXN, OPTN, OSBPL1A, OSBPL2, OSGIN2, OTULIN, OXCT1, OXR1, OXSR1, PACS1, PAIP1, PALLD, PALM2AKAP2, PAPOLG, PAPSS1, PAPSS2, PAQR5, PARL, PARM1, PARVB, PAX6, PBX2, PCDHB11, PCDHB4, PCMTD1,
PCNP, PCOLCE, PCOLCE2, PCTP, PCYOX1, PDCD6IP, PDE5A, PDE8A, PDGFA, PDGFC, PDIA5, PDIA6, PDK4, PDLIM2, PDZK1IP1, PEBP1, PEF1, PFKP, PGAP4, PGM2, PGM2L1, PGM3, PGPEP1, PHC2, PHF1,
PHF11, PHF21A, PHLDB2, PHLDB3, PHTF2, PICALM, PIK3CA, PIK3CB, PIK3R4, PIKFYVE, PIM3, PIP4K2A, PITHD1, PITPNM3, PITRM1, PJA2, PKN1, PKN2, PKP1, PLAAT3, PLCL2, PLD2, PLEKHA7, PLEKHM1, PLPBP,
PLPP5, PLPP6, PLS1, PLSCR3, PLTP, PLXND1, PMAIP1, PNN, PNPLA2, PNPLA6, POFUT2, POLGARF, POLR2B, POLR3D, POPDC3, PPFIA1, PPFIA3, PPP1R13B, PPP2R5B, PPP2R5D, PRAG1, PRKAA1, PRKACB, PRKCI, PRKD3,
PROCR, PRRC1, PRRG4, PRSS12, PSMD13, PSMF1, PTDSS2, PTK6, PTPN11, PTPN20, PTPN23, PTPRA, PTPRJ, PTPRR, PTTG1, PWP1, PXDC1, PYGL, QKI, QPCT, RAB11FIP1, RAB11FIP4, RAB12, RAB29, RAB30,
RAB4B, RAB5B, RAB6B, RAB7A, RABEP1, RABGGTB, RAC2, RAD18, RAI14, RALGPS2, RAMP1, RAP1GAP, RAP2B, RASA3, RASAL1, RASSF3, RAVER2, RB1CC1, RBIS, RBM24, RBM33, RBM43, RBMS1, RBPMS, RCAN3,
RCOR2, RELA, RELB, REM2, REPS2, RGL3, RGPD6, RGS10, RHBDD2, RHOBTB3, RHOQ, RHPN2, RIMOC1, RIMS3, RMP64, RNF144A, RNF168, RNF169, RNF7, RNMT, ROCK1, RPL11, RPL35A, RPL37, RPS18,
RPS25, RRAS2, RREB1, RSL24D1, RTL8C, RTN4RL1, RYK, SACK1D, SAMD4A, SART1, SAT2, SATB1, SBF2, SC5D, SCAMP1, SCARB2, SCEL, SCG5, SDC4, SDHA, SDHD, SEC23A, SEC23B, SEC24A, SEC24B,
SEC24D, SEC31A, SELENON, SEMA3B, SEMA4C, SEMG1, SENP7, SEPTIN10, SEPTIN6, SERAC1, SERP1, SERPINA5, SERPINB1, SERPINB6, SERPINE2, SERTAD2, SESTD1, SETD3, SETD5, SEZ6L2, SF3B1, SFT2D1, SFTPA2, SFXN1, SGCB,
SGCE, SGMS2, SGPP1, SGSM3, SH2B2, SH3GLB1, SH3YL1, SHFL, SHOX2, SINHCAF, SIPA1, SIX2, SIX4, SKIC2, SLC12A7, SLC16A4, SLC17A5, SLC19A1, SLC23A1, SLC25A23, SLC25A29, SLC25A30, SLC25A36, SLC25A42, SLC25A6,
SLC26A11, SLC35F2, SLC38A1, SLC38A5, SLC39A14, SLC39A7, SLC40A1, SLC41A1, SLC44A4, SLC44A5, SLC4A3, SLC50A1, SLC5A3, SLC67A1, SLC67A2, SLC6A20, SLC6A8, SLC75A1, SLC9D1, SLCO1B3, SLCO4A1, SLK, SLMAP, SLU7, SMAD4,
SMARCA1, SMIM10L2B, SMIM14, SMIM44, SND1, SNRPN, SNX16, SNX2, SNX27, SNX5, SNX8, SNX9, SOAT1, SOAT2, SPACA9, SPATA18, SPATC1L, SPATS2, SPATS2L, SPEG, SPINDOC, SPIRE1, SPRED2, SPSB1, SRPK2,
SRPX, SRRM3, SSH3, SSR3, ST13, ST3GAL4, ST3GAL5, STAM, STAP2, STARD4, STAT3, STAT5A, STBD1, STIP1, STK10, STK17B, STK24, STK35, STX12, STX3, STXBP1, STXBP6, SULF2, SUN1, SUPT5H,
SYAP1, SYF2, SYNJ1, SYS1, SYVN1, TALDO1, TANC2, TAX1BP1, TBC1D1, TBC1D10A, TBC1D20, TBC1D22B, TBC1D23, TBC1D8, TCEAL9, TCERG1, TCFL5, TEAD1, TEAD2, TEF, TENT2, TENT4B, TENT5A, TESK2, TFPI,
TFRC, TGFA, THADA, THRB, TIFA, TJP3, TLCD4, TLE1, TM4SF1, TMCC3, TMED9, TMEM101, TMEM106B, TMEM120A, TMEM123, TMEM132A, TMEM134, TMEM135, TMEM150A, TMEM171, TMEM225B, TMEM256, TMEM263, TMEM65, TMEM68,
TMF1, TMPRSS4, TMSB4X, TMTC2, TNFAIP1, TNFRSF10A, TNFRSF10B, TNFRSF10D, TNFRSF21, TNIP1, TNKS, TNKS2, TOLLIP, TOM1L1, TOMM70, TOP1, TOP1MT, TOX2, TOX3, TP53I11, TP53INP1, TPD52, TPD52L2, TPMT, TRABD2A,
TRAF6, TRAFD1, TRAK1, TRAM1, TRAPPC1, TRAPPC6B, TRERF1, TRIB1, TRIM15, TRIM16, TRIM5, TRIM9, TRIP6, TSC22D1, TSC22D2, TSG101, TSLIG3A, TSPAN13, TSPAN3, TSPAN7, TTC17, TTC3, TTC33, TTC9C, TTL,
TUBG2, TVP23B, TXLNG, UAP1, UAP1L1, UBAC2, UBE2H, UBE2Q2, UBE4A, UBR5, UBXN7, UGDH, UGT1A6, UGT1A9, UNC13D, USO1, USP12, USP28, USP32, USP4, USP9X, VANGL2, VDAC1, VEGFB, VIRMA,
VPS26C, VPS37A, VPS54, VWDE, WASF1, WASHC2C, WDFY1, WDR26, WDR46, WDR55, WDR59, WDR75, WEE1, WHAMM, WIPF2, WLS, WRNIP1, WWC1, XAB2, XPO1, XPO7, XRN2, YBX3, YEATS2, YES1,
YIPF2, YOD1, ZBTB10, ZBTB11, ZBTB41, ZBTB46, ZC3H13, ZCCHC7, ZDHHC17, ZDHHC20, ZDHHC8, ZFAND1, ZFPL1, ZFYVE21, ZIC2, ZIC5, ZMYM2, ZNF165, ZNF184, ZNF254, ZNF273, ZNF277, ZNF286A, ZNF329, ZNF341,
ZNF430, ZNF486, ZNF496, ZNF516, ZNF680, ZNF746, ZNF823, ZNF83, ZNF836, ZNF875, ZNF92, ZP3, ZPR1, ZYG11B

Down-regulated or lower (1437):
GPR15LG, MYO1A, UTP14A, VMA21, CSK, MINDY1, RBM15B, CPNE7, DECR2, INPP4B, SGK3, PSPH, RAB33B, EDF1, FTCDNL1, PRELID3B, SYBU, MAU2, XPO6, KLF13, NRDC, DHFR, GEMIN4, IFT56, RALY,
CHLSN, TMEM255B, MYO15B, ARPC4-TTLL3, PIGM, NUAK2, NECAP1, SNF8, PKMYT1, UBR3, HMGN2, HAUS7, TPM1, ABL1, CTDSPL2, CTDSP1, CWH43, CLASP2, NADK, SMUG1, DCTPP1, POLD3, PIGC, NOP53, NEK4,
RPL13A, HDHD3, SMIM10L1, FANCC, SLC35B1, VPS36, LONP1, FAIM2, TFDP1, KIF22, C2CD4D, NSD2, EBNA1BP2, MSRB1, RNF103-CHMP3, TGOLN2, CHAC1, SORT1, DDX56, SNX7, PRKAA2, PHB1, DAG1, ABCC2, FYN,
VPS4A, CACNA1H, RCC2, CUEDC2, MOGAT3, CRK, TMEM62, U2SURP, RPS6KA4, STYXL2, TEX261, MBLAC2, ACY1, CDC45, SLC25A11, SLC7A5, EIF2AK4, ALKBH3, ADSS2, MCM7, CYP2W1, RHNO1, GRHL3, ZDHHC9, SURF2,
PRUNE2, GPR161, BRIP1, C4BPA, H2AZ2, DUS3L, SLC25A24, NAXE, OLFML2A, RPL36A, APRT, PLEK2, UXT, ILF3, SCRN3, CYREN, IRF1, ZBTB45, WDR76, FANCI, PABPN1, ARHGAP18, CPSF2, DTYMK, ARID1A,
CANT1, CLDN1, CGREF1, WDR77, TRIM28, HOXC11, MPG, PURB, JAGN1, FCGRT, MAP3K4, FAM32A, FAHD1, CASP8, MPZ, GRWD1, PCBD2, SLC18B1, DTD2, AOPEP, PALD1, FUT1, EXO5, ABCC6, FUBP3,
NAA30, RRM2, ERP27, FBXO42, ADRA1B, SH3KBP1, NEK6, FAAH2, SRD5A3, SLC10A3, STXBP5, CUL9, TMEM69, HERC2, AMOT, INAFM2, ZMYND8, SNX17, SCMH1, NBR1, RNF167, BRCC3, FGFRL1, DLL4, RFC5,
TTLL12, CYB5D2, TMEM139, TFAM, ALDH4A1, MCM9, FGFR3, SDR42E1, FXN, SYNCRIP, ZNF544, SPIRE2, LSM5, NDUFB9, CASP5, TPSG1, RASAL2, CYP24A1, B3GALNT2, DCAF7, XIAP, SERPINH1, PDK3, MKS1, ARHGAP1,
STC2, POLA1, RUBCNL, USP11, TSTD2, NTHL1, CHRNA1, SLX1B, MSH6, JMJD8, BAMBI, WDR24, SLC1A5, ZNRF2, UPF3A, RAB22A, ADGRE5, ACOX2, DCHS1, ADCK2, POU6F2, TENM2, PPP1R26, VWA2, ETV6,
PGP, CES1, NOP56, RNF220, CERS6, CDHR1, UROS, TSPAN12, SEMA3F, GRM8, TCF19, ZWILCH, HOXA9, CELSR1, ABR, ATRAID, ERBB2, SEPHS2, GTF3C6, HOXA10, TMEM106C, SIKE1, CASD1, B4GALNT2, RNASE1,
TMEM63C, ITGA2, MARS2, DHX34, ALG2, SLC44A3, GPR39, NKD1, INPP5K, MYH7B, SLC8B1, SEL1L, CYP20A1, CYB561D1, AKR1A1, ADAM19, PGAM4, AQR, RUNX1, HNRNPA0, PALB2, SCAMP2, ARAF, PHF20, GGH,
TMEM208, GINS2, TRDMT1, PLAGL1, PCDHGA4, TMPO, DUT, IFT80, HSPBP1, TUBGCP2, PBX1, GLOD4, NR0B2, DMAP1, RPLP1, E2F1, PRKAR1B, HAUS5, IGDCC3, MANSC1, MFAP3L, NONO, ZNF689, GPD2, GON7,
RFLNA, HPRT1, SF3B3, RPL15, PTPN9, IL17RD, PIGS, WDR81, MSLN, SRMS, WIPF1, CBX8, FOXN3, DACH1, SMCR8, COMMD7, POP5, TYMS, ISM1, ADAMTSL2, GLCE, PAFAH1B1, MAP10, ENOX2, ECH1,
IFI30, SGPP2, FOXM1, GALNT2, KNDC1, FAM222A, GALNT12, UQCC1, SNAPIN, FOXRED2, PTPRB, SLC6A9, FAM53B, ERVMER34-1, CALM1, EXO1, CCDC120, SAE1, SND1, TCF7, PRPF31, RIIAD1, ARPIN-AP3S2, TFAP4, MYCL,
LAMA2, FURIN, ABLIM1, FEN1, PCDHGA2, RHOU, BAZ1B, ZDHHC16, LPAR5, PITPNA, ARHGEF10L, KLHL42, INHBB, PPP1R1B, EDC3, METTL16, JMJD7, SLC7A6, MYBL2, TM9SF2, NELFCD, PLS3, MMS22L, HSD17B10, DCBLD1,
GEMIN8, GALK2, CIAO2A, CACYBP, PRSS23, IDNK, DYNC2I2, TPM3, IRAK1, MRPL24, OAS1, PGRMC1, FOXQ1, EMC10, POLE, TSC2, RABL6, CTPS1, GSTO2, CPNE1, EMILIN1, DPEP3, KIF1C, LRRC57, ST6GAL1,
AP3D1, TSPAN1, RUVBL2, FGF19, NKIRAS2, FPGS, SKIL, B3GNT3, GSPT1, CREG1, SETX, MYH14, INIP, SLC44A1, HUNK, LOC102724560, TRIL, CEMIP, HOXD9, LEMD3, KIF15, CENPO, TWIST1, IDH2, VAV2,
PRDM11, DHX9, GOLM1, NPEPL1, MRPS16, WDR5, STIM2, C5, FKBP3, PYCR3, KDM5A, TMEM79, ACAA2, CDCA5, GPNMB, HDDC2, FAAP100, NDUFA6, ENOSF1, RAPGEF4, COG4, GDF10, SLC31A1, PPIH, REXO5,
TMEM127, AAR2, DNAJC7, ARHGAP35, FGFR2, SAPCD2, DOCK1, PLA2G4F, LGALS3BP, GBX2, PIKFYVE, SCNN1B, PA2G4, PABIR2, LIMK2, DCLRE1A, NEK1, CCT3, LGALS3, MTHFD1L, DENND1A, CHD1L, MBNL3, SIPA1L2, FLVCR1,
ALDH1B1, CDC42SE1, POLDIP2, SELENOF, MTG1, ORAI3, ERI3, AKTIP, RMI2, DOP1A, EFNA4, PES1, AKNA, PHF19, LFNG, TOR1A, ARHGAP23, SYNE2, MAPKAP1, IRF2BP2, ANKFY1, BTBD7, SOCS4, TMX1, PPP4R3B,
SH3GLB2, JMJD4, NUP210, TBC1D16, CHTF18, FAM50B, TUBGCP5, TGFBI, PANK1, KL, TOR3A, FGD3, B3GALT6, CA7, CSNK1G1, FARSA, BTF3L4, GTF3C5, PTK7, GSDMD, KIF26B, CEL, FZD10, ZNF75D, OLFML3,
E2F7, SMCHD1, SELENBP1, WDR90, VANGL1, PCLAF, MYCBP, SPOUT1, PYCR2, CDKN2C, KCNH8, PARN, NIPAL4, HIPK1, KIF24, ARID3A, TFCP2L1, ARFRP1, ATP2A3, FMNL3, DPYSL3, PLEKHG4, HNRNPR, ANP32A, CCL24,
LDAH, PSMB8, UCP2, TUBA1B, ASCL2, CNTN4, PSD4, AIG1, FBXL17, PCMTD2, IVNS1ABP, EXOSC6, TMEM164, SLC30A2, VENTX, MLF1, SNX29, CCDC170, MSX1, NAXD, EPS8L3, MRM2, NCBP1, COMMD10, ISM2,
ELAVL2, PITX2, UBR7, COQ4, L3MBTL3, LSM4, C8orf33, SGF29, ZNF33B, HMGCS2, ELAPOR2, SCRT1, ZIC1, PIGQ, ATP9A, IPO9, SURF6, CDC123, SERBP1, JHY, ATP1B1, SLC2A1, SMYD2, CDC25A, ECHDC3,
TLR4, TMED1, RPS26, CCDC97, SEC16A, SPNS2, HNRNPD, SUCLA2, C12orf57, HEPHL1, PLAGL2, FAM199X, FA2H, SLC16A1, BRCA1, MCM10, KIF26A, TMEM87A, RBL1, RPL35, CRYBG1, VSIG10, TRMO, PROX1, SYNPO,
PCNA, C1D, ELP6, HINT2, ZWINT, SMAD6, ARRB2, NXPH3, FABP5, ZNF629, DOLPP1, TFF3, CDCA7L, CENPK, PCK2, RFC2, E2F2, GPHN, DNAJC10, CERK, POFUT1, ARHGAP9, PHLDB1, CHST15, AOAH,
PSME3, ID4, PDCD5, NFS1, SRSF1, RRS1, RPL5, PABPC4, ERGIC3, AP5M1, MLXIP, PALM, ADAT1, SLFN13, PPIB, DUS1L, SIGMAR1, MMP11, MORF4L2, ARID5A, ARL6IP4, KNTC1, SSBP1, POMT2, HSPA12A,
SDHB, ECI1, ZNF134, PPP3CB, MARS1, SKA2, FAM20B, THOC6, ZNF511, SLC38A1, MFSD11, DNPH1, CHAF1A, PUS7, ICMT, FOCAD, DIO3, UBL7, ERH, THRAP3, TNRC18, HADHB, NAPSA, HIRIP3, RGS22,
ZNF419, DKC1, CYP4V2, SHH, TKFC, MFAP3, PIGV, POLD2, MED22, HNRNPA1, PAX7, SZT2, ATMIN, EPRS1, DPEP1, TBCC, CEP128, GPR143, TEDC2, CREBBP, HES6, MAP2K6, PDPK1, MACROH2A2, CDHR5,
COL4A1, EID1, SMARCD2, DLX5, HELLS, NOTCH1, ARL4A, ACVR1B, ASPSCR1, WWC3, PSMD5, CABLES2, MAZ, DDX46, CMTM6, RPS5, NDUFA11, PPP1R14C, GPAA1, GLE1, SLC46A1, ACSL6, PRMT5, ZNF518B, NLRP2,
STYXL1, RPL39, RAD51D, PDE3B, GAP43, UHRF1, TMEM18, NAALADL2, TEX2, ACAP3, COX4I1, ESCO2, BMP7, RAVER1, TRIP11, SASS6, TGFBR1, ZSCAN29, JPT2, FAM120AOS, SLIRP, PRDX2, ALG1, GPSM2, PTCH1,
MRPS21, SEC22C, CENPB, RANBP1, DNAJC5, MRPL46, BMAL1, DICER1, E2F4, OGFOD1, P3H4, NUDC, CBX2, FKBP15, PHGDH, LMO2, NDUFB11, TARDBP, RGPD4, PRPF4, NDUFA8, NUP188, MCM5, ADGRG1, AXIN2,
G6PC3, GUCA2A, CRIPTO, THOP1, GLB1L2, GGACT, KHDRBS3, TSPEAR, GCHFR, DCTN5, MAPKAPK3, PEPD, SPHK2, ABAT, PCLO, HENMT1, KRT23, SUV39H2, TELO2, ASS1, CCNY, SUPT16H, EIF3K, SLC2A8, SORBS3,
DHRS2, LRRC10B, CAMK1D, TK1, SLC16A13, CHAMP1, TONSL, CAB39L, SH3BGRL2, PTPRU, TSPAN2, EXOSC10, SRSF8, POGLUT1, DLX3, PTPRE, SF3A3, ZFP36L2, MRPL45, RNASEH2A, NANS, DNMT3B, HASPIN, ZNF367, ABHD15,
MESD, ZNF638, ISL1, CSRP1, ALG13, PTGES, ZFP3, AIFM1, KIF16B, SUSD6, WDR45, RABL2B, GATC, INTS14, PMEPA1, IGF2BP1, URB2, TMPRSS3, ZSWIM5, LENG9, PRNP, USP1, MST1R, ALDH16A1, GOLM2,
PECR, CD82, MCM6, CDK4, CHAF1B, CISD3, PIGW, DSG4, COL5A1, HNRNPU, MBTPS1, GUSB, DIAPH2, TMEM268, SLC25A10, MYCN, BRME1, PDSS1, SYNE4, RABEP2, PMM2, LRIG1, DNMT1, GALNT15, SYN3,
ERGIC2, INO80, RPS6KA2, HOXA7, SMC1A, LRRC75A, ATRIP, TMEM250, HDAC4, C1GALT1C1, SMIM22, PSMC5, SORL1, PRR15L, KIRREL1, MED21, FUT2, FKBP9, CDC7, FHDC1, SNRPD2, PPP1R14D, EPHB2, DEFA6, SLC27A2,
CFAP20DC, PAG1, BRD3, TSHZ1, SLPI, NOMO1, SHPK, MLKL, MCM4, CNKSR1, BCKDK, HOXB8, NDUFB10, GTF2H3, CLSPN, TRAM2, ACOT2, MOCOS, DDC, CNOT1, RNF115, PRIM1, CD320, ADRA2C, SEPHS1,
ST6GAL2, ZNF268, RSPRY1, APH1B, ZMYM4, SPAG1, MVB12B, PXK, CHST3, FKBP10, TMEM40, TBC1D10B, SLC22A15, DBI, NSMCE1, LYPD6B, PABIR1, WASF3, SPMIP5, VPS13B, H2AJ, RFWD3, ZNF395, LZIC, MED24,
RIBC2, KLHL20, TCF12, PRDX4, RPP38, PSMA5, GEN1, SYTL5, HMGB1, TAX1BP3, VAV3, NCBP3, METTL13, MTOR, SNTB1, CASP8AP2, EIF6, INVS, CLEC16A, SACK1E, EPC2, SLC16A10, EHMT1, NFATC2IP, FANCL,
PHKB, MCM3, GNA14, NASP, STOML3, SLC43A2, DDX23, MOCS1, BRSK2, DYNLL1, POLR3B, TREML2, HSD11B2, SLC71A2, SCARA3, DAPK2, ZNF69, ANXA11, SHMT2, DHX38, APEX2, ATPAF1, C1orf53, TIMELESS, NEO1,
TMEM141, PSMB7, PLK4, ADSL, SDR16C5, CEP350, TASOR2, TRIM14, CDC6, COMT, ATP5PB, LCMT2, CRACDL, ZNF772, ZDHHC12, COQ7, ZNF688, ZNF613, CDC42BPB, KREMEN1, FMN1, NFE2L1, AMMECR1, ARPP19, PTPN3,
PDIA4, LRIT2, DERA, PHACTR2, PCDHA4, PRR9, TOE1, THNSL1, PSAT1, CCDC71, HACD3, USP5, IFT52, IFI6, STRIP1, CEP78, CCDC186, RBM5, NUDT21, STOML1, UGGT1, TMEM203, NPTN, DHX32, GABRA3,
CLPX, KIAA0232, TMEM150C, NRXN3, TRPC4AP, PAQR4, ERLIN1, CLN3, CFAP61, CDC37, TUBB4B, NAA10, CTSZ, SLC1A4, GALNT10, PSMB6, ATP6AP2, TRPV3, TMCO1, CTNNBIP1, ACAA1, CHEK1, TOMM40, HAUS4, MAPKAPK5,
RLBP1, USP6NL, ARB2A, AIFM3, ZNF547, SUSD4, DDB2, RPS8, CXCL14, SFPQ, NSD1, FAM43A, KIAA0040, RPL41, TP53, IFT74, TNS4, RAP1GAP2, ALDH3B1, ZNF22, DECR1, CKMT1A, SEC14L3, ZNF646, PMVK,
SP5, FUS, LRRCC1, ANAPC5, SYTL1, FSIP1, SPPL2A, CCNE2, SRPX2, NEU4, LY75-CD302, ACSL5, ATP6AP1, TSR3, IFRD2, SLC25A13, LPCAT3, POLE3, QTRT1, CALM3, TBL1XR1, CYP2B6, NOD2, POLR3C, WDR62,
KCNAB2, VPS29, NOP58, SIRPA, ZKSCAN2, N4BP2, WDR88, TCEAL1, KATNBL1, ROCK2, FIZ1, ENSA, STMN1, MYORG, BCAS1, THRA, ARHGAP4, ZBTB26, DNAJA3, PPIE, SLC12A2, WDR33, MALRD1, DUSP12, MTX3,
GNPTAB, ACYP2, ITGB1, RPL18, ANAPC16, SRSF7, SLC38A10, BRI3BP, SART3, ID3, CLSTN1, CBFA2T2, DDX20, UBE2J2, BUB3, PHGR1, HNRNPM, ABCD3, COA3, DNAJA4, ECPAS, STX16, UTP4, SPATA20, RCBTB2,
ITGA1, SUV39H1, MECOM, NCOA6, VIL1, BOLA2-SMG1P6, APBB2, UTP20, STUM, LRRC31, DTL, EIF4EBP2, OAS3, CLN6, PLP2, MRPL57, COX20, UBE2M, FAM3D, PI4KA, SLC38A4, NUDT16L1, WIF1, ANGEL1, TIMM22,
SCNN1A, ZBED8L, FIBP, PXMP2, RPS6, PAGR1, FXYD3, CLRN3, KANK1, CZIB, RNF40, MUTYH, NOSIP, TRIM65, EPHB1, TGFBRAP1, SLC7A8, UBIAD1, MTERF4, MTRES1, SLC29A1, FBXL14, GLG1, RHOBTB2, ARID1B,
RPLP0, ZCCHC10, CHST13, NDUFS5, TMEM184A, BCAP31, KIAA2013, ERC1, UNC13D, CCDC47, PELP1, THUMPD1, RCN1, F5, KEAP1, RAN, PCCA, PLEKHA2, HEATR1, SPTSSA, COMMD4, ABCB8, PARVG, PARP1, ID1,
SESN3, NPPC, VDR, NEMP1, UCK2, RBM8A, PPP3CA, COX5A, SYK, ZNF304, EMC4, SH3PXD2A, FNBP1L, RSU1, HOXC12, SMAD3, ZNF592, FBXO5, SREBF1, WDHD1, MKI67, RAB8A, SORBS2, HACD2, TRIM32,
PTGES2, LATS1, CGGBP1, ZMYND11, ZMPSTE24, KRT83, SLC68A1, SH3GL2, REPIN1, TMEM154, RPL6, EPPK1, MEP1A, FAM111A, CELSR2, TM9SF3, MYO5A, INTS7, ACBD6, SEMA3C, HOXA6, RGCC, SENP6, ATP2C2, MYOM3,
MAN2A2, FAF1, TFR2, USP40, TOR1AIP1, ZNF81, CAND1, GDPD3, RAD23A, XXYLT1, NEBL, PCDHGB5, NECTIN1, TMEM125, BROX, SNRNP25, RORA, HMGB3, SYT13, USP37, NUDT19, EMX2, PIH1D1, XRCC2, ERMAP,
ZNF586, ILDR1, NUBP2, ACBD7, RMDN3, MAGT1, GLYR1, TUFM, GNG4, RPP25, EEFSEC, H3-3B, PSMC3, TM7SF3, TECPR2, GPR155, ZDHHC4, RAD51, BMP8B, LAD1, ZNF48, PTPRA, PTPRD, IL20RA, EPB41L4B,
MRPL12, SFXN4, CTNS, NPTX2, IST1, ENTPD5, TP53BP1, CDHR2, OVCA2, LRP11, TMEM170A, MESP2, SLC37A3, TRIM29, FAM111B, IRF2BP1, NAP1L5, PAQR8, ULBP1, GNL3L, SUMF1, PIEZO1, ATP5F1E, RPUSD1, MYO5C,
LANCL2, GNAL, SLC6A20, PDIA3, EXTL2, SLC25A44, SLC26A3, EIF3J, SMAGP, PPT1, AK1, EMP2, NUP62, SLC39A5, MRPL38, PRKG2, CBX5, MAN1A1, SLC52A3, KIF3B, FASTK, B2M, VAPB, GPA33, SIN3A,
PRAME, BLM, IARS1, INPP5D, NME7, HOXA5, IRAK4, TBCD, MED29, GSE1, ATF5, RNLS
